# Cell-essential genes in MDA-MB-468

Organism: Homo sapiens
Source: BioGRID ORCS
Library: Avana (CRISPRn, knockout, Cas9)
Format: Pool, negative selection
Genes scored: 17670
Analysis: CERES
Hit criterion: Score.2 (FDR) < 0.05
Study: Meyers RM (2017), PMID 29083409

To identify gene hits at an FDR < 0.05, ORCS estimated FDRs for the CERES Avana dataset using customized gold-standard positive and negative sets of genes. The custom positive set included genes essential in at least 90% of cell lines in both the CERES Avana dataset (PMID:29083409) and the 10 lines included in Bertomeu et al. (PMID:29038160). The custom negative set included genes essential in zero cell lines from one of the two datasets and in <=10% of the other dataset.

Hits (1943):
SNRPD1 SMU1 PSMB3 RAN DYNLRB1 PSMA6 POLR2E VPS25 NEDD1 PSMA1 POLR3A RPL18 POLR2L EIF2S1 SNU13 DBR1 CDC123 CCT3 PHF5A CLTC KIF11 YARS1 RUVBL1 PRC1 TBC1D3C
ESPL1 PSMD14 CDK7 PAFAH1B1 UTP4 ANKLE2 AIRIM SNRPF DTYMK PSMD7 RPL23 AARS1 PRPF19 RPS20 WEE1 KPNB1 LUC7L3 KARS1 ATP6V1A UTP15 BUB3 DPAGT1 XPO1 CIAO1 RNGTT
RPL37 PPWD1 POLR2B RPL12 RRM2 WDR43 EIF2B3 LTO1 GINS2 HSPA9 EIF3A GUK1 ATP6V1F SNAPC5 TRNT1 CDK1 SEC13 SF1 CDC23 SNRNP200 LSM2 SOD1 PDCD2 SBDS RRM1
ALG11 BUB1B RPL4 TINF2 ISCU MTBP WDR18 ELOB RBM22 CCT2 NELFB HNRNPK NUDT21 SDE2 SF3A1 POLR3H YRDC FARSB EEF2 PRPF38A LYRM4 MASTL TOP2A RPL19 PRELID3B
MED30 SF3B3 RFC5 INTS11 CIAO3 ERH TXNL4A CARS1 SARS1 RCC1 RPS9 CLNS1A NIP7 CWC22 CHEK1 WDR82 TRAPPC3 BUD23 WBP11 ATP6V0C PRPF8 PSMA4 POLE2 SS18L2 NEDD8
RACK1 RPA1 TIMELESS PELP1 PSMA3 IMP4 PDRG1 ETF1 RPLP0 SNRPB ANAPC11 TRMT112 DHX37 NOP58 GTF2A2 HEATR1 TUBB SRP54 POLR3B MIS18A TFRC AURKB MCM7 CCT4 PSMB5
DDX55 PFDN2 PCNA MRPL21 ACTL6A CDC27 RPL3 MMS22L METTL16 SRSF2 RFC3 RACGAP1 RPL14 NARS1 PSMB4 ECD TUBG1 EIF3CL NUF2 FAU RPL27 NUP85 POLR1C SNRPA1 CDIPT
SNRNP25 CDC16 GGPS1 TAMM41 SAE1 EIF2B1 DDB1 SYS1 CENPN COPB2 CDC20 ATP6V1G1 DCLRE1B CHCHD4 VCP MAD2L2 COPB1 CDC5L CPSF1 RPLP2 SPOUT1 SNW1 U2AF1 PSMA5 HAUS5
DNAJC9 PSMA7 CHAF1B NCAPG2 RPS13 MCM2 TARS1 LONP1 MAK16 TONSL SNRPD2 RFC2 RPL11 RABGGTB MCM4 SUPT6H SNRPE ATP1A1 PSMA2 XAB2 SEPHS2 GINS4 RPS29 ZPR1 UTP20
SNAPC1 INTS6 UBR4 TBC1D3H DTL DDX54 TRIAP1 EXOSC8 RPS17 PSMC5 MCM5 AHCY SCAP SMC2 KIF18A GAPDH RPS6 RNPC3 SLC39A7 DNAJC17 TXN EFTUD2 MYC POLR2A HARS1
ADSL SF3A2 EIF4A1 ATP2A2 BRF2 MTOR NCAPG SRSF3 AFG2B SF3B4 PPP1R8 DDX47 PMPCA THOC7 DDX56 PHB1 INTS9 SRSF11 TSR1 NSF NACA RAE1 CENPW PRPF31 SDHB
CDC45 PRMT1 CNOT3 POLR2J AP2M1 CDK9 TRAIP ANAPC2 RPL10A COPZ1 ABCE1 FEN1 WDR12 AURKA OSGEP PUF60 POLR2C POLE NUP43 TUBGCP2 BIRC5 PLK1 WDR75 USP5 GEMIN5
RBM25 POLR1A RSL24D1 KRR1 YJU2 CRNKL1 RPL7 SNRNP35 SSU72 DUT CRCP INTS4 GINS1 PAM16 WDR55 GTF3A NOC3L IARS1 ORC6 ARMC7 RPS15A CDCA8 NCBP2 NCAPD3 GPN3
COPA KIF23 NLE1 SEC61A1 TRRAP DYNC1I2 SPC24 UBTF COPS3 MED4 MARS2 COPS5 ARIH1 GPN2 PRELID1 PRPF6 RRP12 MED11 PSMD3 QARS1 SOD2 HSPD1 YARS2 GRPEL1 RUVBL2
CTCF SRP14 CHMP6 RABGGTA DHX8 SAP18 METTL14 RPL8 GTF2B RPS11 RTCB URB1 SMC3 ACO2 SRBD1 POP5 PHB2 TIMM13 PPP4C MARS1 SNRNP70 ALG14 POLR3F BUD31 NCBP1
SNAPC3 SF3B1 XRCC6 PWP2 ALG1 RPL18A GTPBP4 EIF1AD EXOSC2 PSMB6 NUTF2 DHDDS YKT6 NMT1 SLU7 LRR1 ISY1 MDN1 RPL9 LARS2 DNM2 ATP6V1E1 ELP5 NOP10 HNRNPM
POLR3K SFPQ CAPZB RPP40 FNTB NOL9 ALDOA PPP1R12A PSMD4 RPL5 EIF3I GRB2 EMC3 GSPT1 MTPAP PSMB2 RPS24 DHX15 TANGO6 EIF3E PPA1 MMS19 ELP3 PSMG4 EXOSC4
WDR7 ITGAV TRAPPC8 ZNF830 POLR2D CLP1 UBL5 DAD1 HYOU1 NSMCE1 ANAPC4 DYNC1H1 CENPK PLRG1 MRTO4 SUPV3L1 HSPE1 NDOR1 NFS1 SRSF1 RPL7A ELP6 DCTN5 BYSL POLR2G
SF3B5 EIF4A3 TCP1 PDCD11 RBM8A SBNO1 MTREX CFAP298 POLD3 ARL2 RPL26 PKM PSMD13 UBE2N RPN1 DDX41 RPL37A CDAN1 MRPS11 FOXD4 GPN1 CIAO2B ZMAT2 CPSF4 RPAIN
XRN2 PRKRA TAF1C THAP1 LSM3 INTS3 NHLRC2 FBL CHAF1A GTF2H1 SNRPC TMA16 RPL31 RNPS1 TUBA1C EIF3B RBBP6 MCM6 NMD3 THOC5 RBM19 RSL1D1 EIF5 RAD9A TARS2
GFM1 RMI1 LSM7 SART3 NAA50 HAUS1 POLR1B XRN1 CSE1L NOL10 NAA15 RPL13 RPP21 U2AF2 POLR1H TOMM22 CINP OIP5 VMA22 UQCRC2 SPC25 ZNF559 RPS16 ACTB SUPT5H
SRSF7 EMC1 NDC80 LETM1 RAD21 WDR5 ALG2 HSPA5 CENATAC WARS1 ATP5F1E CPSF2 PSMD2 NELFCD RPS18 KAT8 CSNK2B MFN2 TOP3A MVK TRAPPC11 MRPL18 ROMO1 TEN1 NOP2
EXOSC10 HNRNPC DDX49 WDR74 NUP133 TXNL4B TTC27 COPS6 DCTN6 CNIH4 PABPN1 NUS1 CTDP1 RPL32 SKP2 SRP72 RPL24 IK PAK1IP1 TBCD NOL6 DSN1 URM1 LSM8 CCNA2
EIF2B2 WDR3 GTF2E1 TUBGCP4 AP2S1 SAP30BP PRMT5 PPAT CACTIN CDC7 LSM6 RBBP5 MRPL15 ITGB5 AK6 GTF3C6 TBCA WDR77 DHFR SEH1L RPS19 NUP205 RAD51D ZBTB11 DONSON
RMP64 TIMM44 MRPL10 AHCTF1 UBE2I RPS3A EIF4E TPX2 BOP1 UBE2M CPSF3 METTL3 RPAP1 SNRPG ECT2 RPLP1 EMC7 ELP1 RAD17 NAE1 MRPL12 PGS1 RPP14 MED8 CYC1
CDC42 TRAPPC5 IARS2 NIFK ZCRB1 PSMD6 TARDBP MRPL43 EXOSC6 PRPF38B TRAPPC1 CSTF1 PRIM1 ATP6V0B PGD CDC40 NCAPH2 MFAP1 CDC6 RPS23 DCTN2 ELP2 PPIE PSMD11 TBCB
SGO1 RAB10 TIMM9 DHPS GMPS MIS18BP1 RIC1 IMP3 ILF2 NHP2 ATP5F1B PAXBP1 NOP56 PSMD12 RBM39 ARCN1 ST20-MTHFS SETD1A LSM5 PFN1 TIMM10 BRIX1 H2AX HYPK HAUS6
COPS4 GNB2 EARS2 ZBTB35 RRP1 NUP160 POTEG ATR RRN3 WDR70 DHX33 BORA EPRS1 TOPBP1 HINFP TBL3 RPA2 NELFA EIF3G SYMPK HMGCS1 SSRP1 GNG5 RPS2 TUBGCP5
EXOSC5 GNB1L NPLOC4 CHERP ESS2 ASNS PCBP2 TERF2 MAGOH KANSL3 SUPT16H POLR2H CCT5 ANAPC5 VIRMA SRRM1 COPG1 PTPN23 GARS1 DPH3 RPS14 SNAPC2 PFAS JAZF1 CHCHD1
TAF7 COPS8 AQP7 TAF5 SNAPC4 NUCLEOLIN EIF4G2 MRPL33 PAICS RFT1 MRPL57 ZMAT5 FCF1 PI4KA IPO7 UBA3 SNRNP40 SKIC8 RPL23A PES1 RBM18 NRF1 RPP30 CHTF8 NOP9
TUT1 HJURP SMC4 USP36 PSMC6 CDT1 SHQ1 PPIL1 UBA2 MRPS14 SMARCB1 TELO2 CIAPIN1 MOCS3 DDOST DCTN3 UPF1 MIS12 TSPYL5 SCFD1 ANKRD20A2P KRABD5 UQCRH RPL17 PGAM1
SDHC CHMP2A PFDN6 TRAPPC4 DDX10 AARS2 ELAC2 GNL3 RCL1 GMPPB MBTPS1 VMA12 EIF3D RPA3 SDHA INTS1 NUDC ATP6V1C1 UFD1 RRS1 RPTOR SMG1 RPL28 MAD2L1 ACTR6
NUP88 MRPL13 STX18 CKAP5 SMC6 WDHD1 ACTR1A RBM14 FERMT2 NOP14 CYCS ACTR8 BCS1L CTU2 PCID2 TNPO3 RARS2 EIF6 PPIL4 SRP68 TOP1 MCMBP INTS7 INCENP TIPIN
EMC4 ATP5F1D PMF1 RPS15 PARS2 MRPS16 ZNHIT3 PMVK SARS2 BANF1 MRPS25 RPS25 VPS28 CDC37 CPSF6 BANP GINS3 SACM1L VPS18 TGS1 GTF2H3 TOMM20 GET3 MVD C19orf25
PMPCB NRBP1 ERCC2 BMS1 TPI1 MICOS10 CRLS1 MPHOSPH10 RPL38 RTF2 LSG1 NUP93 MED22 RBBP8 SEC61G TICRR UPF2 INTS5 SNUPN BRD4 PSMC3 RIOK2 PRORP NRDE2 RBM48
DDX59 NAPA ANKRD49 SEPSECS CDC73 TOMM40 NOP16 TRMT5 SDHD MED18 TSEN54 ANAPC1 RPS8 POLD1 TSG101 RBBP4 ARMC5 POLR3D GBF1 GEMIN6 MRPL23 RPL36 NSMCE2 SEM1 PPP1R10
TOE1 SNF8 GOSR2 MNAT1 PTCD3 RPS27A EEF1A1 RPL27A FARS2 PTPN11 EIF2B5 MRPL20 SFSWAP YJU2B RBMXL1 COASY ANAPC15 SENP6 MRPS21 GTF2H2C MRPL45 XRCC5 HNRNPH1 INTS8 STX4
EP400 VARS1 UBAP1 CTNNBL1 RPS12 RCC1L ATP6V1H GTF2E2 NCAPD2 PSMD1 ZNF207 MRE11 DDX24 UTP6 NVL MRPL28 MED17 UTP3 XPO5 ENO1 TAF6 ATP6V1D CCNH MRPS34 NUBP1
PPARGC1B PIK3C3 SYF2 OR7A17 MRPL27 SKA3 PFDN1 MCM3AP NBAS PPP2R3C BRAT1 INTS14 SNRPD3 DDX23 INTS2 USPL1 HDAC3 HARS2 NOB1 AQR PCBP1 POLR2I POLR2K HAUS4 ACTR10
RPN2 GEMIN4 RNMT CEP131 DDX20 MED9 NAA20 MRPS23 GTF2H4 ATF4 TTK POLR1E FPGS POLD2 AFG2A PPP1R15B TAF8 SF3B2 PFDN5 IMPDH2 SON URI1 BCLAF1 NXF1 CHD4
HSCB RPL35 DDX11 PREB DAP3 CCT8 CMPK1 DDX18 POLR3C PCYT1A DARS1 H2BC4 RANGAP1 WTAP EEF2KMT MCM3 EIF4G1 VARS2 RBM17 STXBP3 POLR3E NUBP2 GRWD1 METAP1 C1QBP
GNPNAT1 TMED2 PPCDC AGAP6 NAMPT CHGA NOC4L ADAT2 DOLK RPL15 LSM4 CCNK IPO13 CENPH VPS41 MRPL53 ZC3H8 INTS13 COX15 OSTC YEATS4 SPRTN ILF3 EXOSC7 POLRMT
KCMF1 GPX4 DNAJC19 SPCS2 DMAP1 SF3A3 BRF1 MED6 ATIC NBEAL1 GTF2A1 MRPL38 TWNK STX5 GTF3C5 COQ4 SIN3A METTL1 H2BC11 SMC5 MRM2 PPP2R1A MPI KIF14 MAT2A
IFITM2 RAC1 UTP23 RPL34 CFAP20 TTI1 SRCAP PRPF4 TAF2 SMN2 DDX42 PCF11 H2BC6 NDUFAB1 PTPMT1 RTRAF MRPS24 EIF2B4 TPRKB MRPL46 TMED7 PYROXD1 HSPA14 HMGN2 TTC4
LARS1 PSMG3 POP1 VPS33A SMNDC1 HSPE1-MOB4 POLR1F TCOF1 TBCC EIF3M ACTR2 MRPS5 RPE PSMC1 RPIA TP53RK CYFIP1 RPS3 FARSA PWP1 EIF5A TFAM NSA2 GTF3C1 HNRNPU
UBE2L3 SDC1 EXOC5 USE1 KAT5 THG1L EXOC7 PRPF40A EXOC3 SMG5 ESF1 PSME1 ALG1L1P MRPL4 GFER SEC62 ZNHIT6 SUGP1 NSMCE3 COX7C C9orf78 ATP5ME PLA2G10 RAD51 RPSA
PSMB7 ARF1 SPDL1 MRPS6 H3C15 POT1 PLK4 TUBB8 FAF2 EEFSEC ANAPC10 TPR KIN ACLY SLC25A3 EIF1 IPO11 ZNHIT2 ARFRP1 TRMT10C STN1 CUL1 SSBP1 MRPL16 MRPS27
MRPS2 TTI2 GPS1 USP8 GOLGA6A VPS13D RABIF RMI2 ALDH18A1 ZC3H13 SMARCE1 EWSR1 HAUS3 DHX16 EIF3H EEF1G BCAR1 VPS37A OR5K2 TUBGCP3 TTF2 TERF1 ANAPC13 VMP1 UROD
RGPD6 LCE1C UQCRB PXN ATP5PB MTG2 TLN1 DHX9 INTS15 SLC7A6OS NCAPH COG3 CDK11A PSTK NAT10 PYM1 DIS3 NUP214 COX5A RIOK1 EXOSC9 MYO1H ARGLU1 DDX27 RNF20
DDX6 FIP1L1 PPP6C XRCC3 CEP43 RFC4 U2SURP NR2C2AP KRI1 IPPK GNL2 ALYREF ZNF407 YAE1 H3C13 ZNF254 ATP5MF RPL17-C18orf32 MRGBP ORC5 MRPL49 MRPL55 EMC2 UTP25 NCOA4
TPT1 NUP107 LEMD2 STRN ZNF593 OR2T4 FAM86B1 RPAP2 PNPT1 ZNF492 UBC ANKH SCD PDPK1 SPCS3 ZFP90 INTS12 PPP1R7 RRP15 PAF1 MRPL39 VPS51 RPL36AL HMGCR CCDC59
MRPS22 H2BC13 MTHFD1 NUP35 EEF1B2 SPATA31A6 FMC1-LUC7L2 PPIL2 SF3B6 MYBBP1A SRP9 PTPA BRCA2 KTI12 EFL1 CNN2 ZCCHC9 USP7 H2AC20 RBM28 FDPS H2BC14 SNRNP27 MRPS31 ELL
PDCL TFB2M ADSS2 LTV1 DOHH CENPT EBNA1BP2 PHKG1 MED20 ETFB COG4 MED7 SNIP1 UBE2G2 AMD1 UQCRC1 QRSL1 CUL3 TEX10 COA7 RARS1 GTF2F2 VEZT NCKAP1 SLC35G6
FXN LRRC37A3 CSNK1A1 CSTF3 DNAAF10 TKT INTS10 FH DNAJC8 RPS28 PALB2 TSEN2 GALP RPS21 PFDN4 NSUN4 RPS27 YEATS2 ORC1 GART PPY DR1 TICAM2 EIF4B OR8D1
DNAJC11 GET1 SNAP23 BRCA1 INS CCDC174 PDCD7 MRPS7 COPS2 ZNF317 KNL1 BRD2 CPOX MRPL2 GTF3C4 RPUSD4 ATRIP RNF4 CFD RRP7A DDX51 MARCHF5 POLA2 POGZ SET
UBE2C PRR7 KDM2A MCL1 CIP2A NDUFB8 CTR9 RNF8 SDAD1 TEAD3 CDK2 NDUFS5 NUP98 MED28 FAM25G NOL8 HAMP PHAX PKMYT1 CMTR1 HUS1 KDM8 ERCC3 NAF1 MRPL41
NUP54 IFITM3 SUMO2 TUFM CIT TSEN34 ATP5F1C ORC3 OLFML3 FTSJ3 ZNG1B ARID3A CDCA5 INO80 SKP1 ABCF1 DNLZ GNB1 OR2T3 PPAN CEBPZ LSM10 OR7A10 CENPC PNN
PPP1R11 RAB7A TPK1 NARS2 MRPL35 MRPL30 TPP2 MRPL14 CKS1B DNM1L COPE USP39 DICER1 THOC3 CHMP1A FAM32A GLRX5 CHORDC1 SPDYE1 DLG1 COG2 POLR2F ISG20L2 NDUFB4 NUP62
COX4I1 ZNF442 PELO SUPT4H1 TAF1B ZW10 EIPR1 RPF2 PPP1R2 TGFB1I1 TUBGCP6 STRIP1 MRPL54 RNASEH2A DMXL1 OR7D4 NFYB DHX36 KCTD10 MRPL9 PDAP1 RFFL RFK MRPL51 CMKLR1
EPN3 LRPPRC AZIN1 NDUFB3 TUBA1A NAA35 OR4F4 MRPS12 BCAS2 CENPS TBCE MEPCE SRP19 REV3L GRSF1 NSMCE4A MRPS26 REV1 POLG E4F1 PNKP GTPBP8 TSFM MYADM WBP1L
EIF3F COX17 BRD8 ZNF763 BUB1 WDR25 FGF10 OR1J1 RPP38 ZNF236 COX6C ACACA RINT1 IFNLR1 PTCD1 PSMC4 COX5B MED21 NOC2L ORC4 UNC45A SRRT TRMT61A BARD1 UQCC1
MRPL24 AGAP5 SRSF10 YBX1 CCDC86 PSMC2 MRPL44 RNASEH2C SRF ZFP1 POLE3 GPHRA POC1A STRAP TAF1A ZFP69B MRPL3 DDX28 EXOC8 THAP12 EXOSC1 ARRB1 COX10 SEC16A OR6F1
MTERF4 ITGB7 UPF3A EIF5B NOL12 BTF3 BNIP1 XRCC2 MRPL17 DHODH OR51E1 DLD TM2D2 DPPA3 HSF1 FOXL2 NDUFS1 UBA52 TUBA1B RPF1 METTL17 MRPS35 CTU1 AKIRIN2 ATP5MG
NAA25 ADAR GTF3C2 H2AC12 MRPL32 PPP2CA PRPF3 VAC14 KRTAP9-4 KIF20A GTF2H2 RAD51C CDIN1 RNF40 CRKL NUP155 IFT70A COG8 NOL11 RANBP2 NANS MRPS18A RBAK-RBAKDN ECT2L H2BC17
C19orf53 UQCRFS1 USP37 PET117 PDCD5 UTP18 GABPB1 CCDC144NL SLC7A8 TFB1M ILK RSRC2 SEC23B SRPRB LSP1 EXOC4 GRHL2 RPL30 GOLGA8N ADAT3 TIMM23 PSMD8 SMG6 ELOC RPAP3
SASS6 ARPC3 PTK2 GEMIN7 RPS5 UQCC2 PSD4 TMED10 CWC25 NPHS1 HAUS2 RPS7 FLII MKNK1 URB2 MIPEP TMEM258 NDUFA11 NPIPA1 TNNT2 ASB4 TAF10 LIPT1 FNTA MRPL48
CHLSN OR11H1 MRPL34 VPS35 RNASEH2B EXOSC3 CRIPTO NOTCH2NLA MED26 COX19 SSB LSM11 PLEKHG3 GJA3 TTC1 TFIP11 SURF6 MRPS10 ACTR1B OR2M3 NBPF3 EDC4 PRPF39 UFM1 CCDC78
COA6 PABPN1L NUCB1 SRFBP1 NFATC2IP FANCM DPY19L2 KATNB1 ATP5F1A CNOT9 CHMP7 PRRC2A TBP KLC2 H2AC13 ZNF382 DLST IYD SMARCA5 OR2A1 DARS2 MTRNR2L1 HNRNPA1L2 OPA1 SRSF6
SNRNP48 LRRC57 MRPL40 CCT7 WNK1 IPO9 PRPF18 JHY OXSM SART1 AFG3L2 PSPH PABPC1 TAF1D RNF168 NUMBL COG7 H2AC6 OR1D2 NFYC H2BC15 THOC6 HSD17B12 ZNF253 RRP9
POTEH ACD NDUFB5 KRTAP5-7 CTC1 KANSL1 DSCR4 PCDH1 BDP1 DNAJA1 SSBP3 RHOQ HSP90B1 ZNG1C LENG8 RPL41 MRPL47 OR4K1 BIRC6 DDX52 MCRS1 RREB1 GLE1 OR4S1 DUXA
DDX21 DCTN4 AGBL4 NELFE SEC61B WDR24 TFDP1 RHEB HAUS8 ELOF1 VPS16 OR8K1 SOX10 MAPKAP1 MRPL36 METAP2 DDX1 FIS1 TNFAIP2 PIK3R4 MYBL2 WAC NDUFB7 STARD7 CCAR1
TRIP6 MAST3 CDC26 UMPS POTEC NUP58 LMAN2 LRRC37B NOPCHAP1 CAP1 MRPS18B PISD PRDM10 EXTL1 KCNA10 TRMT6 PPRC1 NUDCD3 LRWD1 KRT10 YPEL5 SAMM50 NPEPPS UQCRQ SOCS3
ZC3H18 MRM3 RGP1 MRPL50 H2AC7 GOLGA6L6 UBALD2 HCRTR1 TPTE ACHE NOP53 ERICH6B LPAR2 NUP153 CCDC106 NDUFA2 MRPS9 MZT1 AAK1 VPS45 CDYL TMED8 WDR36 TACC3 PRKCSH
DENR NAA40 NDC1 RUMY2 LYZL4 POLG2 DNAJA3 729574 ZNF676 GPX5 HGS TSLIG1 RPL29 RPS10 TRUB2 NPAT IGSF3 CENPL PPM1E NUFIP1 ZNF14 ATP5PF ZBTB17 KLHL11 PC
CPNE7 SLC35B1 ARF4 GLMN SEC63 TXN2 OR2T5 DPM1 CRACD ISCA2 SKA1 CCT6A EMC6 RHOA POU5F1B PNISR FNBP4 TMEM82 WSCD2 OR1E2 CYS1 PDCL3 RAB4A POTEI HNRNPL
MOG CAMLG NOL7 H2BC5 ARPC4 KIFC2 DDX19B CHCHD2 SUGT1 TUBA3D TEFM DERL2 PLEKHN1 TMEM170B MTRNR2L8 MAD2L1BP VPS52 C1D MDC1 RBM42 H3-3A FLOT1 TRIT1 IDI2 ZNF169
USF2 SRRM4 RPL7L1 SETD2 KMT5A UNC50 WDR26 SEPTIN14 SPICE1 TSLIG3B HMGB1 DSCC1 FBXO5 ZNF506 MAML1 CBLL1 EXOC1 TTF1 FABP7 ZNF335 GDA CCDC51 GPR17 GADD45GIP1 OR4N2
TMEM64 SYT1 MANF NPM1 H2AC18 ING3 SPDYE2 TM2D1 CALM1 DEF8 MPHOSPH6 COL7A1 NUDT4 MRPL19 NDUFAF8 MLX RGPD4 CORO7-PAM16

Cells: MDA-MB-468 (Mammary Gland Tumor Cell Line)
Setup: Timecourse, 21 Days
Phenotype: cell proliferation
